Organism: Mus musculus
Source: Enrichr library RummaGEO DrugPerturbations 2025
Set type: genes differentially expressed after treatment with a drug or compound
Resource: https://rummageo.com/

Up-regulated or higher (144):
- Peg10 (paternally expressed 10)
- Spry2 (sprouty RTK signaling antagonist 2)
- Lmbr1l (limb region 1 like)
- Esyt1 (extended synaptotagmin-like protein 1)
- Fgf5 (fibroblast growth factor 5)
- Rps27a (ribosomal protein S27A)
- Ccnl1 (cyclin L1)
- Pnn (pinin)
- Errfi1 (ERBB receptor feedback inhibitor 1)
- Hnrnpa2b1 (heterogeneous nuclear ribonucleoprotein A2/B1)
- Coq10b (coenzyme Q10B)
- Rasl11b (RAS-like, family 11, member B)
- Maff (Maf bZIP transcription factor F)
- Cdkn1b (cyclin dependent kinase inhibitor 1B)
- Sox4 (SRY (sex determining region Y)-box 4)
- Midn (midnolin)
- ZNF184
- Cbx4 (chromobox 4)
- Nfkbiz (nuclear factor of kappa light polypeptide gene enhancer in B cells inhibitor, zeta)
- Rgs2 (regulator of G-protein signaling 2)
- Mex3b (mex3 RNA binding family member B)
- Ier5 (immediate early response 5)
- Adamts1 (ADAM metallopeptidase with thrombospondin type 1 motif 1)
- Flrt3 (fibronectin leucine rich transmembrane protein 3)
- Rasl11a (RAS-like, family 11, member A)
- Fos (Fos proto-oncogene, AP-1 transcription factor subunit)
- Srsf5 (serine and arginine-rich splicing factor 5)
- Dipk2a (divergent protein kinase domain 2A)
- Arl4d (ADP-ribosylation factor-like 4D)
- Cited2 (Cbp/p300-interacting transactivator, with Glu/Asp-rich carboxy-terminal domain, 2)
- Atf3 (activating transcription factor 3)
- Gla (galactosidase, alpha)
- Btg2 (BTG anti-proliferation factor 2)
- Stil (Scl/Tal1 interrupting locus)
- Tob1 (transducer of ErbB-2.1)
- Lysmd3 (LysM, putative peptidoglycan-binding, domain containing 3)
- Erf (Ets2 repressor factor)
- Jund (jun D proto-oncogene, AP-1 transcription factor subunit)
- Trib1 (tribbles pseudokinase 1)
- Tsc22d1 (TSC22 domain family, member 1)
- Pcdh8 (protocadherin 8)
- Gpr19 (G protein-coupled receptor 19)
- Junb (jun B proto-oncogene, AP-1 transcription factor subunit)
- Msantd7 (Myb/SANT DNA binding domain containing 7)
- Nedd9 (neural precursor cell expressed, developmentally down-regulated gene 9)
- Klf6 (Kruppel-like transcription factor 6)
- Tinf2 (Terf1 (TRF1)-interacting nuclear factor 2)
- Sbds (SBDS ribosome maturation factor)
- Hic1 (hypermethylated in cancer 1)
- Fosb (Fos B proto-oncogene, AP-1 transcription factor subunit)
- Dusp6 (dual specificity phosphatase 6)
- Gadd45b (growth arrest and DNA-damage-inducible 45 beta)
- Emd (emerin)
- Slc38a6 (solute carrier family 38, member 6)
- Arih2 (ariadne RBR E3 ubiquitin protein ligase 2)
- Mcl1 (myeloid cell leukemia sequence 1)
- Sgk1 (serum/glucocorticoid regulated kinase 1)
- Slc16a1 (solute carrier family 16 (monocarboxylic acid transporters), member 1)
- Alkbh5 (alkB homolog 5, RNA demethylase)
- B3galt2 (UDP-Gal:betaGlcNAc beta 1,3-galactosyltransferase, polypeptide 2)
- Sap18 (Sin3A-associated polypeptide 18)
- Sox9 (SRY (sex determining region Y)-box 9)
- Mafk (Maf bZIP transcription factor K)
- Jun (Jun proto-oncogene, AP-1 transcription factor subunit)
- Zfp281 (zinc finger protein 281)
- Egr4 (early growth response 4)
- Eif5a (eukaryotic translation initiation factor 5A)
- Ptma (prothymosin alpha)
- Cenpa (centromere protein A)
- Egr1 (early growth response 1)
- Nr4a2 (nuclear receptor subfamily 4, group A, member 2)
- Gmnn (geminin)
- H3-3B
- Ddx3x (DEAD box helicase 3, X-linked)
- Hgfac (hepatocyte growth factor activator)
- Ccn1 (cellular communication network factor 1)
- Foxd1 (forkhead box D1)
- Kcnj2 (potassium inwardly-rectifying channel, subfamily J, member 2)
- Rbm3 (RNA binding motif (RNP1, RRM) protein 3)
- Mstn (myostatin)
- Ptbp1 (polypyrimidine tract binding protein 1)
- Mknk2 (MAP kinase-interacting serine/threonine kinase 2)
- Rgs4 (regulator of G-protein signaling 4)
- Ccno (cyclin O)
- Per1 (period circadian clock 1)
- Gmppb (GDP-mannose pyrophosphorylase B)
- Ifrd1 (interferon-related developmental regulator 1)
- Egr3 (early growth response 3)
- Egr2 (early growth response 2)
- Impdh2 (inosine monophosphate dehydrogenase 2)
- Zfand5 (zinc finger, AN1-type domain 5)
- Rassf1 (Ras association (RalGDS/AF-6) domain family member 1)
- Otud1 (OTU domain containing 1)
- Klf4 (Kruppel-like transcription factor 4 (gut))
- Pim3 (Pim3, proto-oncogene, serine/threonine kinase)
- Rnd3 (Rho family GTPase 3)
- Bmp2 (bone morphogenetic protein 2)
- Chka (choline kinase alpha)
- Dusp1 (dual specificity phosphatase 1)
- Shisa2 (shisa family member 2)
- Dnajb4 (DnaJ heat shock protein family (Hsp40) member B4)
- Cbx8 (chromobox 8)
- Klf16 (Kruppel-like transcription factor 16)
- Cebpb (CCAAT/enhancer binding protein beta)
- Taf7 (TATA-box binding protein associated factor 7)
- Zbtb10 (zinc finger and BTB domain containing 10)
- Srf (serum response factor)
- Spty2d1 (SPT2 chromatin protein domain containing 1)
- Nefl (neurofilament, light polypeptide)
- Npas4 (neuronal PAS domain protein 4)
- Ovca2 (candidate tumor suppressor in ovarian cancer 2)
- Ppp1r15a (protein phosphatase 1, regulatory subunit 15A)
- Abt1 (activator of basal transcription 1)
- Insig1 (insulin induced gene 1)
- Tiparp (TCDD-inducible poly(ADP-ribose) polymerase)
- Irf2bp2 (interferon regulatory factor 2 binding protein 2)
- Noct (nocturnin)
- Dxo (decapping exoribonuclease)
- Mideas (mitotic deacetylase associated SANT domain protein)
- Txndc11 (thioredoxin domain containing 11)
- Nop53 (NOP53 ribosome biogenesis factor)
- Nr4a1 (nuclear receptor subfamily 4, group A, member 1)
- Nfkbid (nuclear factor of kappa light polypeptide gene enhancer in B cells inhibitor, delta)
- Klf5 (Kruppel-like transcription factor 5)
- Arl5b (ADP-ribosylation factor-like 5B)
- Ier2 (immediate early response 2)
- Arf4 (ARF GTPase 4)
- Nfil3 (nuclear factor, interleukin 3, regulated)
- Cwc25 (CWC25 spliceosome-associated protein)
- Arc (activity regulated cytoskeletal-associated protein)
- Dusp5 (dual specificity phosphatase 5)
- Gadd45g (growth arrest and DNA-damage-inducible 45 gamma)
- Pnrc1 (proline-rich nuclear receptor coactivator 1)
- Sik1 (salt inducible kinase 1)
- Irs2 (insulin receptor substrate 2)
- Rasgef1b (RasGEF domain family, member 1B)
- Ptgs2 (prostaglandin-endoperoxide synthase 2)
- Btg1 (BTG anti-proliferation factor 1)
- Plk2 (polo like kinase 2)
- Tal1 (T cell acute lymphocytic leukemia 1)
- Fbxo33 (F-box protein 33)
- Siah2 (siah E3 ubiquitin protein ligase 2)
- Dnajb1 (DnaJ heat shock protein family (Hsp40) member B1)
- Fosl1 (fos-like antigen 1)

Down-regulated or lower (38):
Snip1, Dyrk3, Rbak, Tmem158, Rbm5, Polr1f, Zswim3, Exoc8, Zbtb6, Adnp, Tmem185b, ZNF606, Zfp518b, Ccnj, Slc30a1, Klf10, Ghrh, Zbed4, ZNF449, ZNF646, Pdik1l, ZNF280B, Zfp786, Zfp287, H1f10,
Cstf2t, Grm7, Zscan2, Zfp689, Zfp128, Map10, Zfp319, Sell, Champ1, Prkaa1, Ift70b, Insm1, Tigd5

Set: GSE175920 4 V 1 NMDA MOUSE
Study: GSE175920
